# SLC2A4RG

Organism: Homo sapiens
Source: Harmonizome dataset CM4AI KOLF21J CRISPRi Gene Perturbation Atlas
Set type: gene perturbation
Association: gene-gene perturbation associations by differential expression of gene A following perturbation of gene B
Measurement: gene expression by RNA-seq

SLC2A4 regulator. The protein encoded by this gene is a nuclear transcription factor involved in the activation of the solute carrier family 2 member 4 gene. The encoded protein interacts with another transcription factor, myocyte enhancer factor 2, to activate transcription of this gene. [provided by RefSeq, Jul 2008] (NCBI Entrez Gene Database, 56731)

Increased expression (197):
KMO, SOX30, SLC23A1, PRR23A, VSTM2A, SNTN, STAR, CYP4Z1, MAP1LC3C, PCDHB9, TNN, ADIRF, PI15, ABCG8, CHIT1, ABCC11, SMIM31, CATSPERZ, ITIH2, GSTT2, IL2RB, DDX53, GRXCR2, DLL4, TNFSF14,
RGPD3, COPZ2, GLUD2, PPBP, MUC20, GPR52, TNFRSF13B, SOWAHB, SLC25A41, C8orf74, UBA7, C9orf152, KHDC3L, ADAMTSL5, FAM221B, REN, PSCA, SLC39A12, MEIKIN, MYOM3, TAL1, TNFSF10, SSTR5, ADH1A, FOLR3,
NOTO, PDE6A, LOC114841035, KIR2DL1, TTR, DOK2, FCMR, HTR3B, ARL14EPL, GATA3, CSAG3, GBP4, ERVW-1, SQOR, FAM240C, RHEX, SMIM35, CPHXL, FREY1, SPATA46, CABCOCO1, ALPG, LRRC73, FAM131C, RAB44,
ACTL8, ATP13A5, FPR3, TAS2R5, SRL, NDRG1, XPNPEP2, VIT, CHRD, CXCL11, VCX3B, EXOC3L1, EXOC3L4, APOBEC4, RNF113B, GZMM, IAPP, NHLRC1, SLC6A19, CPLX3, C2orf66, COX7B2, KCNN4, P2RX6, PRR15L,
DAND5, SLITRK1, SAMD7, PPEF2, PRR35, LAMP3, SLC51B, ACSM1, FCN1, CAMK2B, CD244, ALDH3B2, CDC20B, CEBPA, IGFL1, KRTAP5-11, FAM209A, BAHCC1, HCLS1, BMX, TMEM156, OCM, OR52N4, PDK4, CCDC87,
FGF7, CASQ2, SRD5A2, FAM9C, HIC1, PRR29, ITIH6, MEIG1, DBH, NPC1L1, SCNN1D, IFNK, DMRT1, SYNGR4, SLC6A20, BANF2, ORM1, EIF3CL, ICAM5, GALNTL5, GOLGA8R, CPM, GLYCTK, MAPDA, CALD1,
DTX1, SLC45A4, TMEM222, NR4A1, CNTN6, GATAD2A, BLNK, MTFR2, UBE2L5, BEST2, SHBG, SMIM36, NIPSNAP3B, KIFC3, RSPH14, FAM78A, C2orf15, RPE, SUMF2, SERP2, GGCT, SLA2, MTARC2, PPP1R12B, ZFAND3,
LSM7, NOX3, EPPIN, SNF8, DUOX1, GPR162, SNX30, TOMM6, ZNF300, MATN4, MRPL41, DGKG, UNC50, SLC66A1, RRP8, PLD1, ANKRD35, THRAP3, MRPS18B, PDAP1, IKZF1, CALCOCO1

Decreased expression (82):
SPN, PRR14, NLRC5, CITED1, MYO1H, SNX31, RBM11, SLC2A4RG, SLC46A2, MRLN, CCR10, DGAT2L6, AADACL3, GUCY2D, MST1, ADAT3, FGF18, CLCA1, COL15A1, ADRA1A, ICAM4, ZFP3, KLHL35, SLA, LDLRAD2,
OTOA, DUSP29, ACSL5, VSTM1, KLK6, MDFIC2, SERPINB4, ZNF843, WSCD2, CDC26, QTRT2, PLA2G3, ZFP90, HBEGF, DCX, RND1, MDFIC, TMEM250, SLC49A3, CDH6, CFAP54, GPR34, HLA-DQB1, MRPL48, MOB4,
TAP2, PDE11A, TINF2, CISD1, AMOTL2, TBPL1, DRAM2, CLHC1, PLTP, PPP6R2, PPIF, SCN11A, FAT2, CFAP144, DNAJC12, PDCL3, ITIH4, SNX15, CCDC22, KDM6B, PTPRK, FZD3, TNRC6B, PDLIM5, FSTL4,
ZNF529, RAB5IF, ZNF420, AK9, TBCA, CPAP, CBX7
